# MGS560 Human mixed sex skeletal muscle v heart atrium GSE7307

Organism: Homo sapiens
Source: Enrichr library SysMyo Muscle Gene Sets
Set type: genes differentially expressed in disease samples or models against controls
Resource: http://sys-myo.rhcloud.com/

Down-regulated or lower (166):
GPX3, TIMP1, TRIM22, AKAP12, CYBRD1, PLEKHA5, ABCA8, KDSR, PCOLCE2, GPNMB, TENT5A, MYOCD, LGALS8, TENM2, MYH6, DSP, KCTD1, PTN, MEIS2, ZDHHC13, MMP2, ID4, CCND1, JAM2, TCEAL2,
IL33, PPP1R13L, TAX1BP3, SPTAN1, SLC67A1, GPX8, LAMB1, GNAI2, BEX3, NPPA, FYN, MYL7, TMEM98, CDH19, PRKAG2, FEZ1, VIM, SLC4A3, MAP1B, TCEAL3, SRPX, CD81, DPYSL2, PSD3, GBP3,
FAT1, SCRN1, MICAL2, CDK18, TMEM71, PLCXD3, TNNI3, PKD2, DPY19L2, PLXNB2, EDNRA, GATA6-AS1, RP11-23P13.6, CDH2, C14orf180, RYR2, BEX4, PLSCR4, HYOU1, BNIP3L, ACTC1, RAB31, DSC1, PLA2G5, EMP3,
HECW2, GXYLT2, TIMP2, MGP, MGAT5, ITPR1, CRIP2, PHF11, CLIC2, RGL1, RABGAP1L, DNAJB14, ATP1A3, FMR1, EEIG2, TMEM45A, HACD2, MYL9, GEM, SAT1, CSGALNACT1, FGF12, MAN2B2, SLC27A6, SERPINE2,
CRYM, PTGFRN, NTN4, NEBL, GPR137B, CCND2, PXDNL, PRELP, DPY19L3, SYNDIG1, MYL4, TRNP1, GATA6, AMIGO2, CTSO, LTBP1, PROS1, PAM, PNMA8A, MID1, SPIN1, EFEMP1, LGALS3BP, HEG1, HAND2-AS1,
DKK3, STAT4, NPPB, TSPAN18, CCDC80, AK4, FBLN1, ID2, DCN, CCL2, RBPMS2, C7, PTGDS, BTN3A3, SH3BGRL, LUM, NKX2-5, DAAM1, TBC1D9, PARVA, CSDC2, RAB34, POGLUT3, PYGB, TBX5-AS1,
NDRG4, NFKBIZ, ADD3, MYBPC3, EEF1A1, SGCE, SORBS2, HACD3, SPHKAP, STXBP1, OGN, ADAR, MLPH, ARHGEF9, GLT8D2, ACTN1

Study: GSE7307
